GSE254517_2_v_0_irf7_mouse
Mus musculus (genes given as human orthologs), Harmonizome dataset RummaGEO Gene Perturbation Signatures

raw 264.7 gfp ko untreated rep cell line macrophage like grna control vs raw 264.7 irf7 ko1 +lps rep cell line macrophage like ko 4h lps (RummaGEO, )

Study: GSE254517
Link: https://rummageo.com/term-search?q=GSE254517
Set type: gene perturbation
Association: gene-gene perturbation associations by differential expression of genes across RNA-seq samples from NCBI GEO
Measurement: gene expression by RNA-seq

Increased expression (1289):
LAPTM4B, TPM4, PLPP3, CX3CL1, DCK, LAMC1, PSMD10, SLC25A28, POLR3D, VPS37A, TNFAIP2, DUSP2, RMDN3, BCL6, SLC29A3, P2RY6, IL1RAP, UBR4, RRN3, PRDX3, ESF1, DKC1, NOTCH2, TRIP12, RNF149,
TREX1, NUB1, PTGS1, JADE2, NAMPT, KREMEN1, CNBP, AIDA, CD180, CEMIP2, TNS3, RAB11FIP1, ZYX, RPS6KA2, CLN3, ALDH1B1, LRRC8D, SLC39A2, PSME3, SCARA3, PLA1A, MAML2, CCDC25, TLR3, APOBEC3H,
TRIB1, FBLN5, SHBG, POLR3F, TMEM219, SPPL2A, MRPS18B, TRAF1, PSMB9, ST3GAL3, ILRUN, STAT2, MYO1G, PPP1R15B, PLK2, PIK3R5, CTNNB1, LRP4, RNF14, CAPN2, LAD1, ACTB, MARCHF5, ORAI2, SEMA4B,
PDLIM7, HSPBAP1, GEMIN5, ASAP1, RSBN1, TGS1, MAST4, HNRNPAB, MAP2K4, ENTR1, ACSL1, CMTR1, MILR1, NFATC1, EIF2S2, SOWAHC, WSB2, ISG20, H6PD, IL10RA, MTMR7, TNFSF10, HOOK2, GADD45G, PAX5,
FYCO1, HAX1, MAK16, TNIP1, FTSJ3, EIF4B, KCTD10, KTN1, ENC1, CCDC86, IL33R, XRN2, PLCB2, DAAM1, NFKBIL1, NFKBIB, PSTPIP1, STC2, TLK2, TMBIM1, RBFOX1, RSAD2, CYBB, EIF4E, SCIMP,
RASA4, ACTG1, MYO6, ANKRD17, ADSL, ZFP28, CDC37, IL33, RND1, PSD4, PDE1B, STARD3, FPR2, ZBTB5, RTP4, ACP2, ELL2, RSL24D1, ACOT9, PIGV, PRKAR2B, CCT3, VMA12, PABPC1, NFKBIZ,
ADGB, ZC3H15, SPACA6, UTP3, TFRC, ACY1, SRSF6, BID, ETV6, ZNF263, TENT5A, STK10, CEBPD, SMCR8, GABPB1, TOX4, PPP4R2, TMEM67, TMEM33, ERRFI1, SAMD9L, EBNA1BP2, SORL1, CCL17, PNO1,
NFKBID, ISG15, LCK, HSP90AA1, SAMHD1, GSPT1, ADGRE1, TASOR2, CLDN11, CEP43, CHCHD4, QSOX2, HIPK2, MYBBP1A, UACA, EXOC3L4, MISP, SUSD6, FBN1, ADAMTS4, SASS6, NECTIN2, BRWD3, ARF4, SFXN2,
PLAUR, CDC42EP4, ATOSB, KDM4A, CCT6A, KDM6B, PKIG, IL7, CXCL16, UBE2F, PRDX1, MYADM, ZC3HAV1, MAP2K3, CCT8, NONO, CUL5, C3orf38, ZEB2, PDCD11, RNF135, COP1, SLC3A2, EVI2A, PTPN12,
ESD, PPFIBP1, GSDMD, MYD88, PSMB8, PUS10, EBI3, SLC7A2, KPNA4, RRS1, IKBKE, RRBP1, RLIM, SMOX, PIP5K1A, LCN2, MSR1, MANBAL, SLC7A7, WDR43, HBEGF, CD14, PPIC, GRIPAP1, EIF5A,
SERINC2, HDC, DCAF13, DTWD1, FOS, RARS1, TOR1AIP1, VTA1, SPRYD7, IFNGR2, ZDHHC2, VOPP1, AP1S3, CCT7, HAP1, SPI1, TRAF5, ABTB2, RALA, RAB12, DCUN1D5, DDHD1, RHOG, MEFV, NOS2,
MPG, NADK, CD83, IFI44L, TRIM25, TUBA8, AEBP2, SLC39A14, CFB, AFTPH, SLC1A2, FABP4, TENT5C, RHBDF2, AKIRIN1, MDM2, RPE, SLC44A1, ATP2B4, CSF1, MGAT4A, BLTP3B, PPM1K, IQGAP1, RIGI,
APC, ISCA2, COX18, PGS1, CD40, DUSP16, TRIP13, BTF3, MAPKBP1, UBE2L6, SLC30A1, TEX9, STX11, SLC23A2, SRFBP1, NIBAN1, XAF1, RNF31, C3AR1, GPR65, DDX5, TUT7, JAK2, MARCKS, LIF,
MOB1B, MFAP3L, PRDM1, LRGUK, NET1, FABP3, ZMYND15, PTPN2, PPP2CA, LTB, COL5A3, IGSF3, TRIM26, ELAC2, SMYD5, SINHCAF, HSPD1, ADAR, HOMER1, SWAP70, PTCD1, POLR2C, VPS54, PHLDB2, FZD5,
SLC9D1, CLCA1, KARS1, SYK, GRINA, SLC25A37, P2RY13, PSMA4, RNF139, TAF13, UTP4, DNMT3L, IRF9, TEFM, PLEKHA2, NFKBIE, HEATR1, TOMM70, ATP13A1, MSN, HSPA4, HEATR9, ZNHIT6, PPT2, SRPRA,
DDX24, CA2, TNFRSF1B, BYSL, ACTR2, ICAM1, CRLF2, ZIC2, XKR8, DOCK10, PTGIR, BCL2L1, PPP1R11, ARHGEF12, MRPL22, IL18, SRSF3, BTG1, EPB41L1, WHAMM, CTH, PARP14, MITF, HERC4, PPA1,
MACIR, JUNB, BCO2, RGS16, EXTL3, TLR2, KDR, TLR9, CDC42EP2, RBM8A, HIVEP3, MREG, DCP1A, CAPRIN1, ADAMTS1, RAI14, ADAP2, TMEM106A, NOC4L, OPCML, PWP2, POU2F2, PSME1, PPFIA3, IL13RA1,
SRC, ACOT7, MTF1, TNFRSF1A, FAS, SERTAD2, DNAAF5, RWDD4, NUDT13, WDR77, IL17RA, PSPH, PLAGL2, IRF1, TSR1, HDHD2, DOT1L, MAPK1IP1L, ARHGAP26, CCL5, LY86, MAP3K8, SOCS3, SLC25A22, FBXO15,
CTSS, FAM219A, CPAP, LCP2, CLEC5A, TNFAIP8, PTPRE, MAPRE2, SEC24B, MFHAS1, SQSTM1, DDX21, SP100, HCK, HMGA1, YWHAG, TET2, DNAJA2, PTK2B, TSPOAP1, PSD3, FJX1, UBA1, ZNRF1, MYO1E,
RCN2, AFF1, CDV3, HELZ2, TES, MX1, ST3GAL1, RBM43, ATP5PB, N4BP1, SOD2, MRPL39, FUT4, FCGR1A, XRN1, PRKCD, GK5, MALT1, HCAR2, IRF5, GTPBP4, FRMD4A, TRIM21, NIFK, BLCAP,
RABGGTB, ZNF513, GCH1, MLKL, CREB5, FAM133B, FNDC7, SPSB1, TRAFD1, PTGS2, NOL10, RNF225, PSME2, RRP15, PRPF39, NPM1, IER2, LRRC25, TBC1D1, UBA7, BAZ1A, CD47, KLF8, CAMK2D, USP21,
TNF, NARS1, BCAR3, BCORL1, BCL2L11, ARHGEF2, S100A10, ETNK1, FLNB, UBE2D3, CD84, IL1RN, LRRC59, ALAS1, PPID, NFKB1, ETF1, ZNF207, PPM1L, RSAD1, BMS1, ZNF281, FMR1, IL18BP, SH3KBP1,
TIMM17A, ARHGAP23, AKR1B1, APBB1IP, CLDND1, CD44, EFL1, VRK2, ATF4, TCOF1, SLC2A1, MYOF, ALG11, ASNS, RAPGEF2, PGAP2, TRIM56, SIK3, SNX20, NSUN2, FAM149A, NR1D1, FILIP1L, SPTBN2, DCAKD,
RAPGEF1, IFRD1, ZBTB32, B4GALT5, STIM2, USP25, AOAH, SLC16A10, TLR1, LPL, ST6GALNAC4, IGF2BP1, NOP2, AGPAT3, PFKP, ASCC3, HMGA2, AIM2, AEN, ZNRF3, ITGAV, IFT57, CD82, MTHFD2, CACYBP,
MED13, STAT5A, EHBP1L1, CRLF3, FLNC, ZC3H12C, EIF4G2, EDN1, UGCG, FYRD1, GHITM, LATS1, RSRC2, HSP90AB1, KCNA3, LEPROTL1, EIF2AK2, SLC30A6, MTMR14, TOR1B, PPP1R15A, PTGER4, CASP8, MORF4L2, MRPL30,
BZW1, DYNC1H1, CWF19L2, ITPKB, TNFAIP3, COX17, CCL22, PPP6R1, CLINT1, SRGN, PID1, PIP5K1B, WDR75, TNRC18, FKBPL, MS4A7, NFKBIA, TRIM13, ZFP36, CSDE1, TOP1, ID3, TMEM140, LSG1, PARP9,
TCF7L2, PEX12, SLC11A1, SCARF1, PSMD7, MRTO4, PRRC2C, DHX58, MORC3, UBASH3B, NAPSA, IPO5, H3-3B, PSMD11, EIF5, ENG, RSL1D1, OGFR, DCLRE1C, CLN5, SLC7A8, ZC3H7A, SLC20A1, GPATCH4, MYO10,
APBA1, ARL2BP, ADCY7, PDGFB, AKAP13, SLC4A7, TMEM176B, TASL, ARHGEF3, VPS13D, STARD5, SERPINE1, CD300LF, RDH8, PHC2, TNFRSF8, RILPL2, SELENOW, GPR84, INAVA, CCT4, TAPBP, QNG1, CDK6, ALDH1L2,
ZSWIM4, SERTAD1, BATF2, EIF2S1, ANXA1, RRP9, TUBA1C, IL15, CLIC4, SMG7, GLRX, ST3GAL4, FXYD1, SON, OLFML3, RNF4, CHTOP, VASP, JDP2, IL13RA2, SLC7A11, FNBP4, TDRD7, PPIF, COPS8,
CCNL2, PLOD3, GRAMD1B, MOV10, DPF2, ZNF800, BCL9, LGALSL, MAX, LGALS8, SH2D2A, CCL2, SRSF7, YRDC, PDE4B, NRP2, MITD1, UBE2S, SLC38A1, TAPBPL, FNDC3A, SKIL, HNRNPA1, PLEK, AANAT,
ICOSLG, EIF3J, IGSF6, IFIT2, FURIN, IRF2, ARMC8, HIF1A, EEF1E1, PIK3R6, PPP2R2A, PTCH1, RESF1, TRNT1, PCGF5, RNPEP, RANBP2, LIPG, CHST11, SYT7, FAM241A, CLU, MAGOHB, RCL1, RIOK2,
MYCL, RPL7L1, NPC2, SEPTIN11, CHMP4B, KLF7, YTHDF1, TIPARP, NFKB2, TCP1, MAPKAPK2, DCP2, CPD, VMP1, NLRP3, PLEKHN1, HK2, PLD3, MAP4K5, LGALS3BP, MAT2A, GOLGA3, SERHL2, MYC, ETS2,
CFLAR, ITGA5, PPP1R10, PARP3, PAK2, DAXX, TNFSF13B, CYRIA, NOD1, MTRR, WDR12, SYT16, MMP9, PNPT1, ACTR3, WDR1, NOAZFP, PGM1, ATAD1, RUMY1, IKZF1, POLR2G, TIAM1, PIM1, FUBP1,
TAPT1, PLAT, HAVCR2, DGKE, MXD1, SNX10, FGD6, TM9SF4, ZNF516, TMEM132A, KCNAB1, KCTD12, RILPL1, SDC4, TNFRSF12A, SRP72, TIMP1, TCIRG1, EIF6, MTNR1B, HUS1, RHOC, TTC19, TXNDC9, USP45,
FAM171B, CCNJ, YJU2, MBNL2, SOCS7, ADGRE5, PRPF38A, ZFR, CH25H, TGM2, DDX18, CMPK2, EFHD2, IDNK, CLIP4, LOC124904660, ALPK1, ABI1, PSMD12, CRYBG2, FYB1, TYK2, GALNT7, BTBD3, PSMB10,
SPTY2D1, PFKFB3, OCSTAMP, PSMD6, CD36, METRNL, SDC1, PALM2AKAP2, DCBLD2, STXBP1, RRP7A, PLEKHH2, TXN, GSAP, SMNDC1, STX6, TMEM86B, RHOB, HERC6, IGF2BP2, FLRT2, CGAS, APOBR, AXL, PICALM,
TPST1, CCT2, ECM1, ATP6V1E1, GCA, XIRP1, BLZF1, PSMD8, SLAMF9, MYEF2, CDK5R1, CPEB4, ATP1A1, YWHAZ, NECAP1, ACP5, ANXA7, OSM, ARHGEF40, EPSTI1, PARP12, AGAP2, CAPZA2, CPNE8, CHD1,
SLC12A7, IFNB1, ODC1, PUM3, NINJ1, PARP11, USP12, PEAK1, SASH1, CCR9, NMI, SIGLEC1, PIEZO1, CHD9, STAP1, DTX3L, POP1, TTC39C, GYPC, TSPAN33, AP1S1, P4HA1, EVA1B, TRIM14, COA5,
IRAK3, BSN, DUSP4, PHLDB1, ITGB8, HEATR6, PXN, TRAF2, TRPV4, IGF2R, KDM5B, RABGAP1L, MRPL52, NOCT, NLE1, RAB8B, SRXN1, DIMT1, SPTBN1, ZFTA, PTCHD1, LGALS9, DNAJB4, AGPAT4, ENPP4,
EVI2B, TNC, ELAVL1, STK40, CLEC4E, ITGAL, SDAD1, PPFIBP2, IL2RG, GCK, ASS1, SLC6A4, TFEC, EPRS1, P2RY12, SEH1L, PLCB4, STAMBPL1, PSMB7, BRD2, PTGER2, CA13, RCAN1, TMBIM6, IFIH1,
CERS6, ZUP1, SLC22A17, CCNL1, ZFAND5, ZNFX1, GAS6, HMCN2, MICALL1, AZIN2, CCDC85C, ARID5A, TAF1D, UNC80, TOR3A, BDH1, RASSF4, NIBAN2, CLEC12A, ABCF2, FOXP1, USP40, CYFIP1, TMEM171, CPE,
PTBP1, PIK3CB, XYLT2, M6PR, CARD19, SLC15A3, RGL1, NSMF, PMEPA1, ZCCHC2, ATAD2B, TMEM229B, TNFRSF13B, TBK1, ARHGAP10, CALCRL, PSMA6, STAT1, FOSL1, MAP4K3, SLC7A6OS, GNA13, CCDC137, CCT5, TICAM1,
EHD1, CCRL2, AMPD3, POLR1B, LIPE, PRELID3B, TGIF1, ACOD1, LY9, CNOT7, PTGES, PERM1, LRRC41, LARP1, BCL3, PAFAH1B2, TRPS1, DHX15, SNRNP35, TNN, WASHC4, FPR1, RPF2, NFXL1, PLAU,
TNPO2, PLEKHO2, CFL1, C9orf72, CTSC, PSMA5, GDNF, TXNRD1, CPSF2, CSRNP1, XPO6, ADORA2A, IL4R, ATP2B1, MAFK, ABR, NAA15, BIRC2, COQ10B, SPP1, RASGEF1B, ELOA, ATF3, PPP2R5A, NUCLEOLIN,
ZNF593, NLRC5, NCKAP1L, VCL, LCP1, SLAMF7, PSTPIP2, AGRN, MYO19, ITGB5, TMEM26, DNTTIP2, PA2G4, FAM53C, MORC2, PHLDA1, CPNE2, PLK3, RIPK2, TPBG, ID1, DLL1, ATXN1, ZNF827, JARID2,
TAGAP, NUPR1, PSMC1, SATB2, DUSP1, SLC25A25, NCOA5, LCLAT1, DUS2, EAF1, STIP1, LRCH1, REL, RAP2C, SOCS1, HCLS1, EIF3D, CD274, USP18, CSNK2A2, IL15RA, USB1, SAV1, IL27, THEMIS2,
ETV3, EIF2B3, ANKRD28, SAP30, SLC31A2, TENT4A, PTPRC, TMEM185B, HIVEP2, MARCKSL1, ADH7, RNF213, ASB1, LZTFL1, DUSP5, MICALL2, ZDHHC5, RASSF1, EPOP, CDK12, VEGFC, CD80, ADAM8, POLR3A, NIP7,
DENND6B, MRPL20, OSGIN2, DENR, EIF2S3, THBS4, TMEM68, VCPIP1, MORC4, SIX1, IPO4, RAB32, CD81, PCDH7, IRAK2, ZNG1A, SFPQ, CISH, EML4, MMP14, IL10, TARS1, ZC3H12A, CITED2, ITGA4,
SLC12A4, PIK3AP1, PTPN22, GRWD1, OAS3, ABCC1, NOP56, NOP58, PRNP, USP47, SPATA13, HNRNPC, NT5C1A, SETDB2, MFSD2A, NOX4, LRP10, LYN, MCL1, CDK7, GADD45A, GADD45B, PELI1, KPNA3, ISG20L2,
CD52, SMIM3, NOD2, IER3, TAP2, IRF7, TAP1, HSPA9, LRATD2, MAP2K1, RNF114, DLGAP4, USP42, STXBP3, IFI35, FLRT3, MAP4K4, MRPL17, PNP, SGK1, SEPTIN9, BST2, CD86, ARID5B, NMD3,
TOR1AIP2, FNBP1L, AREL1, VMA21, SLC11A2, LAP3, RNF180, ABCA1, PCGF3, LPAR1, CSF3, SMG8, NOL11, RAP1B, CLEC4D, RCN1, STAT3, NT5C3A, NAA25, NOC3L, ADORA2B, RBPJ, CDKN1A, RNF19B, PARP10,
PTPRJ, C5AR1, EXT1, PDCD1, FGR, TASP1, IRF2BPL, SNW1, CCDC8, MAP6, JAG1, TTC39B, TAB2, PRDX5

Decreased expression (1090):
AACS, AAGAB, ABCG1, ABHD15, ABL1, ACADM, ACAP2, ACBD5, ACLY, ACOX1, ACOX3, ACSL3, ACSS2, ADAMTS10, ADAMTSL5, ADD3, ADIPOR2, ADRB2, AFDN, AGAP3, AGFG2, AGL, AGO4, AK3, ALDH9A1,
ALDOC, ALG10, ALOX5, ALOX5AP, AMDHD2, AMZ1, ANAPC5, ANGPT2, ANKH, ANLN, AP3D1, APAF1, APEX1, APLP2, APOBEC1, APPL2, ARFGEF3, ARHGAP17, ARHGAP18, ARHGAP21, ARHGAP45, ARHGAP9, ARHGEF10, ARHGEF10L, ARHGEF11,
ARHGEF39, ARHGEF6, ARHGEF7, ARID1B, ARID3A, ARL11, ARL6IP6, ARL8B, ARRB1, ARSA, ASAH1, ASF1B, ASPM, ASXL2, ATAD2, ATAD5, ATE1, ATF6, ATG2A, ATG7, ATG9B, ATL3, ATMIN, ATOSA, ATP11A,
ATP1A3, ATP2C1, ATP6V0D1, ATP6V0D2, ATP8B2, ATRN, AURKB, B4GALT7, BAG2, BAG4, BARD1, BAZ1B, BCAS2, BCAT2, BCL2, BCL7A, BEND4, BHLHE41, BLM, BMPR1A, BRCA1, BRCA2, BRD1, BRD3, BRI3BP,
BRIP1, BSCL2, BUB1B, C19orf38, C1orf21, C2CD2L, C2CD5, C2orf80, C4orf46, C6orf62, CAB39, CACNA1A, CADM1, CALHM2, CALR, CAMK1, CAMK2G, CANX, CAP1, CAPN7, CARD14, CARS2, CASP3, CASP8AP2, CASTOR2,
CBR3, CBX2, CBX3, CBX5, CBX6, CBX8, CCDC117, CCDC134, CCDC181, CCNA2, CCNE1, CCNE2, CCNG1, CCNY, CCSAP, CD200R1, CD33, CD99L2, CDAN1, CDC25B, CDC42SE2, CDC45, CDC6, CDC7, CDCA2,
CDCA3, CDCA5, CDCA7, CDCA7L, CDK18, CDK19, CDK2, CDKN1B, CDKN2AIP, CDS2, CDT1, CEBPG, CENPN, CEP44, CEP78, CEP97, CERK, CFH, CHAF1A, CHAF1B, CHEK1, CHEK2, CHKA, CHST10, CHST12,
CHTF18, CIC, CKAP2, CKAP4, CLIP2, CLN6, CLSPN, CMTM4, CNNM3, CNST, COLEC12, COQ10A, CORO1C, COX7A2L, CRAT, CREG1, CRELD2, CROT, CRY1, CRYBG3, CSF1R, CSGALNACT2, CSNK1G2, CTC1, CTDSP1,
CTDSP2, CTNS, CTSA, CTSD, CTSE, CTSF, CTSK, CTTNBP2NL, CUTA, CXCR4, CYB561A3, CYB5B, CYP27A1, CYP51A1, DAB2, DAG1, DAP, DAPK1, DDI2, DDOST, DDX11, DEF6, DEK, DENND1A, DENND2C,
DENND4C, DEPDC1B, DEPDC5, DEPTOR, DERL1, DGKD, DHCR24, DHCR7, DHFR, DIAPH2, DIP2A, DIP2B, DLGAP5, DNA2, DNAJB11, DNAJB14, DNAJB9, DNAJC3, DNAJC9, DNASE2, DNMT1, DNMT3A, DOCK2, DPY19L1, DPYSL2,
DROSHA, DTL, DTX3, DUSP3, DUSP6, DVL2, DYNLL2, E2F1, E2F2, E2F6, E2F7, E2F8, EDEM1, EDEM2, EEIG1, EEPD1, EGR3, EHMT1, EIF2AK3, EIF2AK4, EIF4EBP2, ELF2, ELMO2, ELOVL5, ELOVL6,
EMP1, ENKD1, ENO2, EPB41, EPB41L2, EPS8, ERCC6L, ERF, ERG28, ERI1, ERO1B, ERP29, ESCO2, ESPL1, ESYT1, ETAA1, ETV5, EXO1, EZH2, FADS1, FADS2, FAM111A, FAM13C, FAM193B, FAM217B,
FAM234A, FAM76A, FAM76B, FAM78A, FANCA, FANCB, FANCD2, FBLIM1, FBXL20, FBXO21, FBXO31, FBXO5, FBXO8, FDFT1, FDPS, FEN1, FERRY3, FES, FGD4, FGF11, FHOD1, FIGNL1, FKBP2, FLCN, FLI1,
FLOT2, FLVCR1, FNDC10, FNIP2, FOXC1, FOXK2, FOXM1, FOXO1, FOXO3, FOXRED2, FXYD5, FYN, GAB2, GAK, GALK2, GALNT10, GAS7, GASK1B, GATAD2B, GCLC, GCNT1, GDA, GGA2, GID4, GIGYF1,
GINS1, GINS3, GLA, GLG1, GLMP, GLTP, GLUD1, GMDS, GNA12, GNAI2, GNPDA1, GNPTAB, GNS, GOLGA4, GOLGB1, GOLM1, GOLT1B, GOT1, GPD1L, GPR137B, GPR155, GPR162, GPR176, GPR180, GPR183,
GPSM3, GPX4, GRK6, GTF2I, GTF3C5, GTSE1, GUSB, GXYLT1, GYG1, H1-0, HADH, HAUS6, HAUS8, HBP1, HDAC6, HEATR5A, HERPUD1, HEXA, HIP1, HIRIP3, HJURP, HLTF, HMBS, HMGCL, HMGCS1,
HOMER3, HOXA1, HPGDS, HS2ST1, HS6ST1, HSDL1, HSP90B1, HSPA5, HTR1B, HYAL1, HYCC1, HYOU1, ICA1, IDH1, IFFO1, IFI27L2, IFI30, IFNGR1, IFT140, IGFBP4, IGSF11, IL6R, IL6ST, IL7R, ILK,
INCENP, ING1, ING4, INKA2, INPP5D, INPP5K, INSIG1, INTS6L, IPMK, IPO9, IQGAP3, IQSEC1, IRAG2, IRF2BP2, ISYNA1, ITM2C, ITPR3, IVNS1ABP, JADE1, JMY, JOSD1, JPT2, JUN, KANK2, KAT7,
KBTBD11, KCNAB2, KCNJ2, KCNK6, KDM3A, KDM3B, KDSR, KIAA0513, KIAA0930, KIAA1671, KIF11, KIF15, KIF20B, KIF21B, KIF22, KIF23, KIFC3, KITLG, KLC1, KLC4, KLF13, KLF9, KLHL23, KLHL24, KLHL5,
KLHL6, KMT2E, KMT5C, KNSTRN, L1CAM, LAPTM5, LAT2, LATS2, LBR, LDB1, LDLRAP1, LFNG, LGALS1, LGALS3, LGMN, LHFPL2, LIG1, LIN54, LIX1L, LMNB1, LMTK1, LONRF3, LPAR5, LPIN1, LRFN3,
LRP5, LRP8, LRRC75A, LRRC8C, LSP1, LSS, LYL1, LYST, MACO1, MAD2L1, MAN1B1, MAN1C1, MAN2A2, MAN2B1, MANBA, MANF, MAP2K5, MAP3K1, MAP3K3, MAP4K1, MARVELD1, MAST3, MAT2B, MBD4, MBP,
MCF2L, MCM2, MCM3, MCM4, MCM5, MCM6, MCM7, MCMBP, MDC1, MDH1, MEAF6, MEF2C, MEGF9, MFGE8, MFSD11, MIA2, MIA3, MID1IP1, MIDEAS, MIGA1, MINDY1, MINDY2, MINK1, MIP, MIS12,
MIS18BP1, MKI67, MKNK1, MKNK2, MKRN1, MLEC, MMS22L, MNT, MPRIP, MPZL1, MRTFA, MSH2, MSH6, MSMO1, MSRB1, MTMR10, MTMR12, MTMR3, MTMR4, MTSS1, MVB12B, MVD, MXD4, MXI1, MYBL2,
MYCBP2, MYO1C, MYO1F, MYO5A, N4BP2L1, NADK2, NAGK, NAGLU, NANS, NAPEPLD, NARF, NASP, NAV1, NAV2, NBR1, NCAPD2, NCAPD3, NCAPG2, NCAPH, NCEH1, NCOA3, NCOA4, NCOR1, NDE1, NDRG4,
NECTIN1, NEIL3, NEK2, NEK7, NEMP2, NEURL1, NEURL1B, NF2, NFAM1, NFATC3, NFE2L2, NFIC, NHLRC3, NHSL3, NIN, NIPAL3, NLRC3, NLRP10, NPAT, NPHP3, NR1D2, NR2C2, NRP1, NSD2, NSDHL,
NSL1, NUCB1, NUCB2, NUDT22, NUDT4, NUF2, NUMA1, NUMB, NUP155, NUSAP1, NXPE3, OAT, OLFM1, OSBP, OSBPL2, OSBPL8, OSBPL9, OSTN, OTULINL, P2RX7, PACC1, PACS1, PACS2, PAIP2, PAK1,
PANK1, PANX1, PARP1, PASK, PATZ1, PAX6, PAXIP1, PBX3, PCDHA6, PCLAF, PCYOX1, PCYT2, PDCD4, PDIA3, PDIA4, PDIA6, PDK1, PDS5B, PDXK, PEDS1, PEX10, PEX11B, PGM2L1, PHF1, PHF20,
PHF3, PHF8, PHKG2, PI4KA, PIANP, PIDD1, PIK3C2A, PIK3C3, PIK3CG, PIK3R1, PIK3R2, PIMREG, PIP4K2A, PJA1, PKN1, PLA2G15, PLD2, PLEKHA1, PLEKHB2, PLEKHM1, PLEKHM2, PLEKHO1, PLIN2, PLIN3, PLP2,
PLSCR4, PLTP, PLXDC1, PLXNB2, PLXND1, PMM1, PMP22, PNPLA7, PNRC1, POFUT4, POGLUT3, POLE, POLE2, POLH, POLK, POLR2A, POLR3GL, PPAT, PPCDC, PPIB, PPIP5K1, PPM1D, PPP1R12B, PPT1, PRIM1,
PRIM2, PRKACA, PRKACB, PRKAG2, PRKCH, PRKDC, PRMT2IP, PRPS2, PRRC1, PRTG, PRUNE1, PRXL2A, PSIP1, PSRC1, PTEN, PTGR3, PTPN6, PTPRA, PTPRO, PTTG1IP, PWWP3A, PYGB, RAB11FIP3, RAB11FIP5, RAB27A,
RAB31, RAB3GAP2, RAB40C, RAB7B, RABEP1, RAD21, RAD50, RAD51, RAD51AP1, RAD54B, RAD54L, RALBP1, RALGAPB, RANBP10, RAP2A, RAPGEF5, RAPGEF6, RASA1, RASA3, RASGRP3, RASSF2, RASSF3, RASSF5, RBBP4, RBL2,
RCAN3, RCHY1, RCOR3, RDH11, RECQL, RECQL4, RERE, RETREG2, RFC1, RFC2, RFC4, RFWD3, RFX7, RGS10, RGS11, RGS18, RIN2, RIPK1, RIPOR1, RMI1, RMND1, RMND5A, RNASEL, RNF13, RNF144B,
RNF157, RNF166, RNF167, RNF168, RNF169, RNF181, RNF220, RNF26, RNF38, RNH1, RP2, RPA1, RPA2, RPN1, RPS6KA5, RRAGC, RRM1, RRM2, RTF1, RTN4, RUBCNL, RUFY1, RUNX1, RUNX3, RXRA,
S1PR1, SAE1, SAMD1, SBF2, SCARB1, SCCPDH, SCPEP1, SDF2L1, SEC14L1, SEC22C, SEC31A, SEL1L, SELENOK, SELENON, SEMA5A, SEPHS2, SEPTIN6, SEPTIN8, SERINC3, SERP1, SESN1, SETDB1, SETX, SFT2D2, SFXN3,
SGPL1, SGPP1, SGSH, SGSM1, SGSM2, SH3BGRL3, SHB, SHTN1, SIN3A, SIRPA, SKI, SKP2, SLBP, SLC12A6, SLC15A4, SLC16A12, SLC16A7, SLC17A5, SLC17A9, SLC19A2, SLC24A3, SLC24A5, SLC25A23, SLC25A36, SLC25A51,
SLC30A4, SLC30A5, SLC35B1, SLC35B4, SLC35H1, SLC36A4, SLC38A2, SLC38A7, SLC43A2, SLC44A2, SLC45A4, SLC5A6, SLC6A13, SLC6A6, SLC8B1, SLCO4A1, SLF2, SMARCA2, SMC3, SMCO3, SMIM14, SNX1, SNX24, SNX29, SNX30,
SNX7, SNX8, SNX9, SOAT1, SORD, SP3, SPDL1, SPTSSA, SQLE, SRGAP3, SRPK2, SSR1, ST14, ST3GAL2, ST3GAL6, ST6GAL1, ST8SIA4, STAC2, STARD4, STARD7, STARD9, STEAP3, STIL, STK11IP, STK38,
STK4, STMN1, STOM, STX2, STX5, STXBP5, SUN2, SURF4, SUSD3, SUV39H1, SYNGR1, SYT11, TANC1, TBC1D15, TBC1D16, TBC1D17, TBC1D2, TBC1D20, TBC1D22A, TBC1D23, TBC1D2B, TBC1D31, TBC1D4, TBC1D9B, TBCB,
TCF12, TCF19, TCP11L2, TCTN3, TDP2, TECPR1, TECR, TEDC1, TEF, TEX2, TFAP4, TFDP2, TGFBR1, TGFBR2, TICAM2, TICRR, TIMP2, TIPE2, TK1, TLR4, TMEM144, TMEM154, TMEM273, TMEM41A, TMEM41B,
TMEM43, TMEM50B, TMEM64, TMEM86A, TMPO, TMX2, TMX4, TNFSF13, TNNI2, TOB1, TOM1, TOM1L2, TONSL, TOPBP1, TOR4A, TP53INP1, TPCN1, TPRA1, TRAF7, TRAM1, TREM2, TRIM37, TRIM65, TRIP6, TRPV2,
TSC22D1, TSC22D3, TSHZ1, TSHZ3, TSPAN14, TTC3, TTC39A, TTC7A, TTF2, TUBA1A, TUBG1, TUBGCP2, TWSG1, TXNDC11, UBAC1, UBALD2, UBN1, UBQLN2, UBR7, UHRF1, ULBP1, ULK1, ULK2, UNG, USE1,
USF2, USP1, USP11, USP37, USP48, UVRAG, VAC14, VAMP4, VASH2, VAV1, VEGFB, VGLL4, VKORC1L1, VPS13C, VPS26B, VPS26C, VPS35, VPS35L, VSIR, VWF, WASHC2C, WASHC5, WDFY2, WDHD1, WDR11,
WDR5B, WDR6, WDR62, WDR7, WDR76, WDR91, WEE1, WWP1, XBP1, XDH, XNDC1N, XPO1, XPO7, XPR1, ZBTB38, ZBTB4, ZBTB47, ZCCHC14, ZDHHC14, ZFAND2A, ZFAND4, ZFP2, ZFP36L1, ZFP36L2, ZFP41,
ZGRF1, ZHX3, ZMAT3, ZMIZ1, ZMYND8, ZNF219, ZNF362, ZNF367, ZNF385A, ZNF438, ZNF467, ZNF652, ZRANB3, ZSCAN22, ZW10
